Gene set: Brivudine_SW 1271
Species: Homo sapiens
Database: Harmonizome dataset Tahoe Therapeutics Tahoe 100M Perturbation Atlas
Description: Brivudine perturbation in SW 1271 cell line (Tahoe Therapeutics)
Set type: drug perturbation
Association: gene-drug perturbation associations by differential expression of gene following drug perturbation
Measurement: gene expression by RNA-seq

Increased expression (100):
- HSP90B1 (heat shock protein 90 beta family member 1)
- TPT1 (tumor protein, translationally-controlled 1)
- RPLP1 (ribosomal protein lateral stalk subunit P1)
- HSP90AA1 (heat shock protein 90 alpha family class A member 1)
- B2M (beta-2-microglobulin)
- ENO1 (enolase 1)
- RPS12 (ribosomal protein S12)
- RPS17 (ribosomal protein S17)
- HSP90AB1 (heat shock protein 90 alpha family class B member 1)
- ABTB2 (ankyrin repeat and BTB domain containing 2)
- GPC5 (glypican 5)
- ACTG1 (actin gamma 1)
- ASPH (aspartate beta-hydroxylase)
- HLA-B (major histocompatibility complex, class I, B)
- RPS3 (ribosomal protein S3)
- RDX (radixin)
- AKAP12 (A-kinase anchoring protein 12)
- HLA-A (major histocompatibility complex, class I, A)
- FTL (ferritin light chain)
- APLP2 (amyloid beta precursor like protein 2)
- PPP1R15A (protein phosphatase 1 regulatory subunit 15A)
- RPL12 (ribosomal protein L12)
- RPS23 (ribosomal protein S23)
- JARID2 (jumonji and AT-rich interaction domain containing 2)
- LOC102724023 (glutamine amidotransferase class 1 domain containing 3B)
- SVIL (supervillin)
- UBR2 (ubiquitin protein ligase E3 component n-recognin 2)
- TNRC6B (trinucleotide repeat containing adaptor 6B)
- CALR (calreticulin)
- RPL9 (ribosomal protein L9)
- POTEF (POTE ankyrin domain family member F)
- PABPC1 (poly(A) binding protein cytoplasmic 1)
- NFKBIA (NFKB inhibitor alpha)
- BICD1 (BICD cargo adaptor 1)
- ITGB1 (integrin subunit beta 1)
- ERC2 (ELKS/RAB6-interacting/CAST family member 2)
- GFPT1 (glutamine--fructose-6-phosphate transaminase 1)
- INTS6 (integrator complex subunit 6)
- TRIO (trio Rho guanine nucleotide exchange factor)
- VPS13C (vacuolar protein sorting 13 homolog C)
- EEF1A1 (eukaryotic translation elongation factor 1 alpha 1)
- MYO9B (myosin IXB)
- RPL38 (ribosomal protein L38)
- ZSWIM6 (zinc finger SWIM-type containing 6)
- RPS6 (ribosomal protein S6)
- SLC38A2 (solute carrier family 38 member 2)
- RPS8 (ribosomal protein S8)
- TTC1 (tetratricopeptide repeat domain 1)
- SEMA3C (semaphorin 3C)
- RPL31 (ribosomal protein L31)
- RPS21 (ribosomal protein S21)
- NDRG1 (N-myc downstream regulated 1)
- DNAJA1 (DnaJ heat shock protein family (Hsp40) member A1)
- RPL34 (ribosomal protein L34)
- RPL15 (ribosomal protein L15)
- DENND5B (DENN domain containing 5B)
- ANKRD11 (ankyrin repeat domain 11)
- BOD1L1 (biorientation of chromosomes in cell division 1 like 1)
- RHOBTB3 (Rho related BTB domain containing 3)
- P4HA1 (prolyl 4-hydroxylase subunit alpha 1)
- TPM3 (tropomyosin 3)
- TMED3 (transmembrane p24 trafficking protein 3)
- SFTPA2 (surfactant protein A2)
- GOLGB1 (golgin B1)
- WWC1 (WW and C2 domain containing 1)
- RPL4 (ribosomal protein L4)
- RPL35A (ribosomal protein L35a)
- NCAM1 (neural cell adhesion molecule 1)
- SDC4 (syndecan 4)
- CCDC88A (coiled-coil and HOOK domain protein 88A)
- INSIG1 (insulin induced gene 1)
- RPL7A (ribosomal protein L7a)
- RPS5 (ribosomal protein S5)
- SDK1 (sidekick cell adhesion molecule 1)
- IRF2BP2 (interferon regulatory factor 2 binding protein 2)
- RPL35 (ribosomal protein L35)
- PCNX4 (pecanex 4)
- NBEA (neurobeachin)
- RPS14 (ribosomal protein S14)
- VEGFA (vascular endothelial growth factor A)
- RPS25 (ribosomal protein S25)
- WWC2 (WW and C2 domain containing 2)
- UBAP2 (ubiquitin associated protein 2)
- CDK13 (cyclin dependent kinase 13)
- SEC62 (SEC62 preprotein translocation factor)
- EGR1 (early growth response 1)
- ARL15 (ARF like GTPase 15)
- PACS1 (phosphofurin acidic cluster sorting protein 1)
- RORA (RAR related orphan receptor A)
- MTDH (metadherin)
- AGO2 (argonaute RISC catalytic component 2)
- RPL27 (ribosomal protein L27)
- RPL26 (ribosomal protein L26)
- EEF1G (eukaryotic translation elongation factor 1 gamma)
- RPLP2 (ribosomal protein lateral stalk subunit P2)
- PCLO (piccolo presynaptic cytomatrix protein)
- STAT3 (signal transducer and activator of transcription 3)
- UGGT2 (UDP-glucose glycoprotein glucosyltransferase 2)
- HSPH1 (heat shock protein family H (Hsp110) member 1)
- SKAP2 (src kinase associated phosphoprotein 2)

Decreased expression (100):
- FNDC3B (fibronectin type III domain containing 3B)
- ZNF292 (zinc finger protein 292)
- TAF1D (TATA-box binding protein associated factor, RNA polymerase I subunit D)
- HMGA2 (high mobility group AT-hook 2)
- NUP58 (nucleoporin 58)
- WAC (WW domain containing adaptor with coiled-coil)
- PITPNC1 (phosphatidylinositol transfer protein cytoplasmic 1)
- TRIP12 (thyroid hormone receptor interactor 12)
- GAPDH (glyceraldehyde-3-phosphate dehydrogenase)
- SREK1 (splicing regulatory glutamic acid and lysine rich protein 1)
- ANKRD28 (ankyrin repeat domain 28)
- NF1 (neurofibromin 1)
- IMMP2L (inner mitochondrial membrane peptidase subunit 2)
- MARCHF6 (membrane associated ring-CH-type finger 6)
- TAS2R14 (taste 2 receptor member 14)
- TOP2A (DNA topoisomerase II alpha)
- YBX3 (Y-box binding protein 3)
- GNAS (GNAS complex locus)
- AGAP1 (ArfGAP with GTPase domain, ankyrin repeat and PH domain 1)
- TPX2 (TPX2 microtubule nucleation factor)
- DIAPH3 (diaphanous related formin 3)
- MBNL1 (muscleblind like splicing regulator 1)
- MAPKAP1 (MAPK associated protein 1)
- RBM39 (RNA binding motif protein 39)
- NAMPT (nicotinamide phosphoribosyltransferase)
- CENPF (centromere protein F)
- MBD5 (methyl-CpG binding domain protein 5)
- PNISR (PNN interacting serine and arginine rich protein)
- PCBP2 (poly(rC) binding protein 2)
- TBC1D5 (TBC1 domain family member 5)
- ATG7 (autophagy related 7)
- NPM1 (nucleophosmin 1)
- NUCKS1 (nuclear casein kinase and cyclin dependent kinase substrate 1)
- USP22 (ubiquitin specific peptidase 22)
- ERCC6L2 (ERCC excision repair 6 like 2)
- NT5E (5'-nucleotidase ecto)
- AHNAK (AHNAK nucleoprotein)
- PDE4D (phosphodiesterase 4D)
- PCCA (propionyl-CoA carboxylase subunit alpha)
- HNRNPA2B1 (heterogeneous nuclear ribonucleoprotein A2/B1)
- AP3B1 (adaptor related protein complex 3 subunit beta 1)
- GPRC5A (G protein-coupled receptor class C group 5 member A)
- UBC (ubiquitin C)
- TUBA1B (tubulin alpha 1b)
- THSD4 (thrombospondin type 1 domain containing 4)
- CTNNB1 (catenin beta 1)
- PHIP (PHIP subunit of CUL4-Ring ligase complex)
- ARB2A (ARB2 cotranscriptional regulator A)
- TFG (trafficking from ER to golgi regulator)
- ZC3HAV1 (zinc finger CCCH-type containing, antiviral 1)
- PRPF8 (pre-mRNA processing factor 8)
- SEMA4B (semaphorin 4B)
- NR3C1 (nuclear receptor subfamily 3 group C member 1)
- CBFA2T2 (CBFA2/RUNX1 partner transcriptional co-repressor 2)
- MATR3 (matrin 3)
- HNRNPC (heterogeneous nuclear ribonucleoprotein C)
- SYNCRIP (synaptotagmin binding cytoplasmic RNA interacting protein)
- STRN3 (striatin 3)
- NAV2 (neuron navigator 2)
- KLF7 (KLF transcription factor 7)
- SCAF8 (SR-related CTD associated factor 8)
- ABL2 (ABL proto-oncogene 2, non-receptor tyrosine kinase)
- SERPINE2 (serpin family E member 2)
- CTNNA1 (catenin alpha 1)
- ATXN1 (ataxin 1)
- YWHAZ (tyrosine 3-monooxygenase/tryptophan 5-monooxygenase activation protein zeta)
- HELZ (helicase with zinc finger)
- SPDYA (speedy/RINGO cell cycle regulator family member A)
- ATG10 (autophagy related 10)
- OGT (O-linked N-acetylglucosamine (GlcNAc) transferase)
- PARD3 (par-3 family cell polarity regulator)
- TUT4 (terminal uridylyl transferase 4)
- DST (dystonin)
- FMNL2 (formin like 2)
- UBE2V2 (ubiquitin conjugating enzyme E2 V2)
- CLTC (clathrin heavy chain)
- DENND1A (DENN domain containing 1A)
- NAV3 (neuron navigator 3)
- NUFIP2 (nuclear FMR1 interacting protein 2)
- SPRED2 (sprouty related EVH1 domain containing 2)
- RNF169 (ring finger protein 169)
- DLG1 (discs large MAGUK scaffold protein 1)
- ANLN (anillin, actin binding protein)
- ERBIN (erbb2 interacting protein)
- WDR48 (WD repeat domain 48)
- GLS2 (glutaminase 2)
- RSRP1 (arginine and serine rich protein 1)
- POLR2A (RNA polymerase II subunit A)
- SPAG9 (sperm associated antigen 9)
- CFDP1 (chromatin remodeling protein CFDP1)
- DENND4A (DENN domain containing 4A)
- PPP2R5C (protein phosphatase 2 regulatory subunit B'gamma)
- EPC1 (enhancer of polycomb 1)
- ACER3 (alkaline ceramidase 3)
- CREBRF (CREB3 regulatory factor)
- RNF111 (ring finger protein 111)
- AARS1 (alanyl-tRNA synthetase 1)
- DPYD (dihydropyrimidine dehydrogenase)
- RPRD1B (regulation of nuclear pre-mRNA domain containing 1B)
- PRH1 (proline rich protein HaeIII subfamily 1)
